Gene set: CRCGN013_HEPG2_24H:I10
Species: Homo sapiens
Database: Harmonizome dataset Carcinogenome Chemical Perturbation Carcinogenicity Signatures
Description: 3-nitropropanoic acid 2.73 um perturbation at 24 h in HEPG2 (Carcinogenome)
Set type: small molecule perturbation
Association: gene-small molecule perturbation associations by differential expression of gene following small molecule perturbation
Measurement: gene expression by L1000 assay

Increased expression (29):
ANO1, TATDN2, SLC27A3, GPER1, PPARG, VGLL4, ABCC5, CCL2, ATP11B, DHX29, ADGRE5, LAGE3, AMDHD2, MYLK, WASF3, NANOS3, IKZF1, LCN2, NFATC4, DYRK3, GPATCH8, GNA15, HDAC5, MCUR1, MMP17,
ROPN1B, DDX42, CYCS, CCNF

Decreased expression (27):
LDHD, HSD17B11, CCNB2, DNTTIP2, PCNA, CCDC86, PKIG, CNDP2, TARBP1, IARS2, ADI1, OXA1L, RALA, TXNDC9, TLE1, COG2, SLC7A5, CTNND1, ST6GALNAC2, RPF1, UBE3C, DUSP11, HAT1, AKR1B1, MAP4K4,
RNF167, KYAT3
